Gene set: LJP006 MDAMB231 3H-NVP-TAE684-10
Species: Homo sapiens
Database: Enrichr library LINCS L1000 Chem Pert
Set type: genes differentially expressed after treatment with a drug or compound
Resource: https://clue.io/

Up-regulated or higher (83):
- ABCG1 (ATP binding cassette subfamily G member 1)
- ACSL3 (acyl-CoA synthetase long chain family member 3)
- AKAP13 (A-kinase anchoring protein 13)
- AKR1C3 (aldo-keto reductase family 1 member C3)
- ANKRD10 (ankyrin repeat domain 10)
- AQP9 (aquaporin 9)
- ASS1 (argininosuccinate synthase 1)
- AVPI1 (arginine vasopressin induced 1)
- BASP1 (brain abundant membrane attached signal protein 1)
- C3 (complement C3)
- CA12 (carbonic anhydrase 12)
- CD163 (CD163 molecule)
- CD86 (CD86 molecule)
- CDKN1A (cyclin dependent kinase inhibitor 1A)
- CREM (cAMP responsive element modulator)
- CXCL5 (C-X-C motif chemokine ligand 5)
- CYP1B1 (cytochrome P450 family 1 subfamily B member 1)
- DDIT4 (DNA damage inducible transcript 4)
- DMBT1 (deleted in malignant brain tumors 1)
- DUSP4 (dual specificity phosphatase 4)
- EPB41L3 (erythrocyte membrane protein band 4.1 like 3)
- FCGBP (Fc gamma binding protein)
- FPR1 (formyl peptide receptor 1)
- FYB1 (FYN binding protein 1)
- GALNT2 (polypeptide N-acetylgalactosaminyltransferase 2)
- GATA3 (GATA binding protein 3)
- GK (glycerol kinase)
- GPX3 (glutathione peroxidase 3)
- GREM1 (gremlin 1, DAN family BMP antagonist)
- GSTA1 (glutathione S-transferase alpha 1)
- GUSBP11 (GUSB pseudogene 11)
- HERPUD1 (homocysteine inducible ER protein with ubiquitin like domain 1)
- IGFBP5 (insulin like growth factor binding protein 5)
- IGKC (immunoglobulin kappa constant)
- IGKV1-5 (immunoglobulin kappa variable 1-5)
- IGKV4-1 (immunoglobulin kappa variable 4-1)
- IGL (immunoglobulin lambda locus)
- IGLJ3 (immunoglobulin lambda joining 3)
- IGLL3P (immunoglobulin lambda like polypeptide 3, pseudogene)
- IGLV3-19 (immunoglobulin lambda variable 3-19)
- INSIG1 (insulin induced gene 1)
- ITM2A (integral membrane protein 2A)
- LUC7L3 (LUC7 like 3 pre-mRNA splicing factor)
- LY75 (lymphocyte antigen 75)
- MAB21L2 (mab-21 like 2)
- MAGEA3 (MAGE family member A3)
- MAGEA6 (MAGE family member A6)
- ME1 (malic enzyme 1)
- MGP (matrix Gla protein)
- MXRA5 (matrix remodeling associated 5)
- MXRA7 (matrix remodeling associated 7)
- NAMPT (nicotinamide phosphoribosyltransferase)
- NFIB (nuclear factor I B)
- NFIL3 (nuclear factor, interleukin 3 regulated)
- NFKBIA (NFKB inhibitor alpha)
- NNMT (nicotinamide N-methyltransferase)
- NR4A3 (nuclear receptor subfamily 4 group A member 3)
- NTRK2 (neurotrophic receptor tyrosine kinase 2)
- PDE4B (phosphodiesterase 4B)
- PIP (prolactin induced protein)
- PRR15L (proline rich 15 like)
- PRUNE2 (prune homolog 2 with BCH domain)
- PTGS2 (prostaglandin-endoperoxide synthase 2)
- RARRES1 (retinoic acid receptor responder 1)
- RGS1 (regulator of G protein signaling 1)
- RGS2 (regulator of G protein signaling 2)
- SCG2 (secretogranin II)
- SIK1 (salt inducible kinase 1)
- SLC25A36 (solute carrier family 25 member 36)
- SLC39A14 (solute carrier family 39 member 14)
- SOD2 (superoxide dismutase 2)
- SORD (sorbitol dehydrogenase)
- THAP11 (THAP domain containing 11)
- TMT1A (thiol methyltransferase 1A)
- TNFAIP3 (TNF alpha induced protein 3)
- TNFAIP6 (TNF alpha induced protein 6)
- TNS1 (tensin 1)
- TOB1 (transducer of ERBB2, 1)
- TSC22D3 (TSC22 domain family member 3)
- TSPAN13 (tetraspanin 13)
- TXNIP (thioredoxin interacting protein)
- ZFP36 (ZFP36 zinc finger CCCH-type)
- ZNF331 (zinc finger protein 331)

Down-regulated or lower (49):
- NR2F1 (nuclear receptor subfamily 2 group F member 1)
- FZD7 (frizzled class receptor 7)
- NOTCH1 (notch receptor 1)
- CA2 (carbonic anhydrase 2)
- HOXA10 (homeobox A10)
- MYC (MYC proto-oncogene, bHLH transcription factor)
- ENC1 (ectodermal-neural cortex 1)
- ETS1 (ETS proto-oncogene 1, transcription factor)
- CSRP2 (cysteine and glycine rich protein 2)
- RRM2 (ribonucleotide reductase regulatory subunit M2)
- ANXA3 (annexin A3)
- ADRB2 (adrenoceptor beta 2)
- MME (membrane metalloendopeptidase)
- FOSL1 (FOS like 1, AP-1 transcription factor subunit)
- PLAC8 (placenta associated 8)
- HSPA2 (heat shock protein family A (Hsp70) member 2)
- SORBS1 (sorbin and SH3 domain containing 1)
- IFITM3 (interferon induced transmembrane protein 3)
- JAG1 (jagged canonical Notch ligand 1)
- GADD45B (growth arrest and DNA damage inducible beta)
- GADD45A (growth arrest and DNA damage inducible alpha)
- CD24 (CD24 molecule)
- GUSBP3 (GUSB pseudogene 3)
- AMOTL2 (angiomotin like 2)
- CCN2 (cellular communication network factor 2)
- EED (embryonic ectoderm development)
- TACSTD2 (tumor associated calcium signal transducer 2)
- CCNF (cyclin F)
- BSG (basigin (Ok blood group))
- JUN (Jun proto-oncogene, AP-1 transcription factor subunit)
- TBP (TATA-box binding protein)
- GJA1 (gap junction protein alpha 1)
- CD36 (CD36 molecule (CD36 blood group))
- LHFPL6 (LHFPL tetraspan subfamily member 6)
- CDC42EP3 (CDC42 effector protein 3)
- MID1IP1 (MID1 interacting protein 1)
- PERP (p53 apoptosis effector related to PMP22)
- S100A7 (S100 calcium binding protein A7)
- COXFA4L2 (cytochrome c oxidase hypoxia associated subunit FA4L2)
- ADM (adrenomedullin)
- EDN1 (endothelin 1)
- TMEM158 (transmembrane protein 158)
- KLF10 (KLF transcription factor 10)
- EIF5 (eukaryotic translation initiation factor 5)
- ITGA6 (integrin subunit alpha 6)
- PPP2R3A (protein phosphatase 2 regulatory subunit B''alpha)
- BMP4 (bone morphogenetic protein 4)
- HES1 (hes family bHLH transcription factor 1)
- CCN1 (cellular communication network factor 1)
